Gene set: EZH2 DEPLETION human GSE6015 sample 144
Species: Homo sapiens
Database: Enrichr library Gene Perturbations from GEO
Study: GSE6015
Set type: genes differentially expressed after knockdown, knockout, mutation or overexpression of the named gene
Resource: http://www.ncbi.nlm.nih.gov/geo/

Up-regulated or higher (319):
CD59, S100A6, PMAIP1, RHOC, TUSC3, YPEL5, MIR21, POMP, MMP2, SELENOT, PGRMC1, HLA-C, S100A11, NUP58, HGSNAT, SMS, PITRM1, HMGA2, PTS, ARPC5, MYDGF, GSTM3, SPOCK1, PSMB3, CMPK1,
CEBPB, NDN, GALNT10, COX6B1, MEST, RHOA, ZMPSTE24, DAP, PHC2, SLC2A3, OSTM1, BLCAP, PRDX4, BACE1, TSPAN13, COL1A1, CD81, HK1, MAP2K1, YBX1, PSMC1, B2M, FNTA, ANXA5, LOXL1,
ARPC5L, CCN2, NOMO2, MCFD2, MT1F, LRRC17, HOXB2, P4HA1, H2BC12, TMED5, HYOU1, PLP2, EMP3, STAT3, PSMB5, TNFRSF12A, SGK1, SEMA3A, ARPC1A, SLC6A15, CST3, SOD1, FOXF1, TUBA4A, PTPRK,
MT1H, TMSB10, ASPH, C5orf15, RPN2, UCHL1, PCDHGA9, SOX9, NDUFA1, MSN, TGFBR2, PRSS23, LIMS1, MT1G, CEP170, PDIA6, GNG5, TNC, UQCR10, GABARAPL2, RHOB, ATOX1, ACTR3, HLA-B, TNFRSF1A,
LUM, PIP5K1C, TSC22D1, P4HB, SLC2A14, MORF4L1, TALDO1, LARP6, MFSD1, MGST3, RTL8C, NDUFB2, SH3BGRL3, HMGA1, PPP2CA, PLOD2, VAMP3, ATP6V0D1, CD9, TFG, GBE1, CKAP4, CTSA, PSMD14, ANXA1,
SFXN3, TGFBI, ITM2B, FTH1P5, FOXD1, ATP1B3, RPLP1, MT1E, PFKP, SERPINE1, PKM, DYNLT3, PCNP, ENO1, FXYD5, TSLIG3A, RGCC, CTSL, FKBP1A, NFE2L1, ACTG2, MGAT4B, SERPINE2, ITGAE, GFPT2,
DAD1, ITGB5, PRDX1, TXNIP, CCDC92, PLOD3, SDCBP, NOP10, HEXB, MSL1, TMEM59, ANKRD46, CAST, NETO2, P4HA2, GPRC5A, NPTN, FNDC3B, NDUFS5, DCTN3, ATP6V1A, ITGA6, PAM, EPS8, DEGS1,
ABLIM3, BNIP3L, NPTX1, BEX3, CDH6, MIF, GLIPR1, MAN2A1, IDH1, UCHL3, TMED10, SERINC1, GTF2IP1, LGALS3, UQCRH, TBC1D19, DAP3, NBPF15, RGS4, LIF, RAB5IF, MARCKSL1, RAB6C, TAX1BP3, PSMA6,
POLR2L, SARAF, QDPR, GSTP1, CSTB, QSOX1, ITGA5, MT2A, IGF2BP3, PSMD11, TMBIM6, MGLL, TAGLN2, ATP5PD, TMEM158, CCT3, VWA5A, PSMD1, DNAJA1, AP2S1, LAPTM4B, UBE2E3, PAMR1, SFRP1, EMC7,
ATP6AP1, SACS, VAT1, TPBG, NT5E, SLC35E2B, LOC100505584, ATP5MJ, CD99, CD55, CAPN2, LAMC1, PSMD2, HLA-A, VKORC1, NDUFA13, CALU, CYCS, TPI1, RBPJ, ENO2, METTL9, MXRA8, MLLT11, AP2M1,
DSTN, TM9SF2, PXDN, ATP5F1E, GPI, ATP6V0E1, WWTR1, TIPARP, STC1, NME1, NID2, ATP6V1G1, TIMP1, GABARAP, ADAM12, NDRG1, MAPK6, KLC1, ARL4C, WLS, TFPI2, ECHS1, DENND5A, TM9SF3, ATP6V0C,
ITGA2, TIMP3, LTBP1, CD164, COXFA4, NGRN, PSAP, PKIA, TXNL1, SEC11A, DUSP3, PRKACB, ANGPTL4, IGF2R, VDAC2, TSPAN3, PLAU, BLOC1S5, SLC20A1, MT1X, PSMB7, VDAC1, SERPINB2, IER3, SEC31B,
DDA1, CDK2AP1, COX7B, NOTCH2NLA, RTN3, PSMD7, SEM1, PTGS1, CMTM6, VCAN, LTBP2, F2RL1, SRPX, GLB1, BNIP3, TUBA1A, MXRA7, LAMTOR5, MMP1

Down-regulated or lower (281):
ACTA2, ACTB, ACTG1, ACTN1, ADAMTS1, ADM, ALCAM, ALDH18A1, ANXA2, APEX1, ARF4, ARID5B, ARL6IP5, ARMCX2, ASNS, ATF4, ATIC, AURKA, BAG3, BANF1, BASP1, BDKRB1, BIRC2, BUB3, BZW1,
CALM2, CAMK2N1, CANX, CAV1, CCDC90B, CCL2, CCN1, CCNA2, CCNB1, CCNB2, CCND1, CCNG1, CCNI, CCT2, CCT5, CCT7, CD248, CDC20, CDC42EP3, CEBPD, CEMIP, CENPU, CITED2, CKS1B, CKS2,
CNN3, COL5A2, CORO1C, CRIM1, CSDE1, CSGALNACT1, CSRP1, CTBP2, CXCL12, CYB5R3, DAB2, DAZAP2, DDAH1, DDIT4, DDX39B, DEK, DENND10, DHCR24, DHX15, DKK3, DSE, DUT, EEF1A1, EEF1G, EEF2,
EIF3E, EIF4A1, EIF4EBP1, EPAS1, FABP5, FBL, FBXL7, FHL2, FIBP, FLNA, FLNC, FLOT1, FOSL1, FSTL1, GDI1, GPX1, GPX4, GREM1, GTF3A, GYG1, H2AZ1, H3-3B, HMGB1, HMGB2, HMGN2,
HNRNPA1P10, HNRNPA2B1, HNRNPH3, HNRNPM, HPRT1, HSP90AA1, HSPD1, ID3, IGFBP3, IGFBP4, ILF2, IMPDH2, INHBB, ISCU, KARS1, KIF20A, KLHL9, KPNA2, KPNB1, LARP1, LBR, LDHB, LIMA1, LITAF, LRRC59,
MAGED1, MANF, MCM2, MCM3, MCM7, MELK, MIR1244-3, MRPL3, MTHFD2, MYBL1, MYH9, NACA, NCOA4, NDUFV2, NNMT, NONO, NOP53, NPM1, NQO1, NREP, NUTF2, ODC1, OXTR, PABPC1, PABPC4,
PACSIN2, PAICS, PARP1, PCLAF, PCNA, PCOLCE, PDLIM2, PEBP1, PGK1, PHGDH, PLPP3, PMPCB, POP5, PPP1CC, PPP1R3C, PRC1, PRDX6, PRMT1, PRPF40A, PSAT1, PSMA1, PSMB4, PTBP1, PTGES3, PTGS2,
PTMA, PTMAP5, PTTG1, PTX3, RAC1, RAN, RBMX, RHOBTB3, RND3, RNF187, RPL10A, RPL12, RPL13, RPL13A, RPL15, RPL17, RPL22, RPL23A, RPL24, RPL27, RPL29, RPL3, RPL34, RPL36, RPL36A,
RPL4, RPL41, RPL5, RPL6, RPL7, RPL7A, RPL8, RPL9, RPS13, RPS15, RPS16, RPS17, RPS18, RPS23, RPS24, RPS27L, RPS3, RPS3A, RPS4Y1, RPS6, RPS7, RPS8, RRM2, RTCB, RTRAF,
RUVBL2, S100A10, SERPINH1, SET, SETP4, SH3BP4, SH3GLB1, SKP1, SLC25A5, SLC25A6, SLC7A5, SNAI2, SNRPB, SNRPG, SRP14, SRPRB, SRSF2, SSRP1, STIP1, SULF1, TAF10, TAGLN, TFRC, TGFB1I1, THBS1,
THBS2, THY1, TMSB4X, TOP2A, TPM1, TPT1, TPX2, TRAM1, TRAM2, TRMT5, TUBA1B, TUBB, TXNRD1, TYMS, UBE2C, UBE2D3, UBE2E1, UBE2S, UGCG, VAMP7, VAPA, VIM, VPS26A, WNT5A, WSB2,
XRCC5, YWHAE, YWHAH, YWHAQ, ZNF207, ZWINT
